Gene set: LJP007 HCC515 24H-HG-14-10-04-3.33
Species: Homo sapiens
Database: Enrichr library LINCS L1000 Chem Pert
Set type: genes differentially expressed after treatment with a drug or compound
Resource: https://clue.io/

Up-regulated or higher (98):
- S100A14 (S100 calcium binding protein A14)
- CA12 (carbonic anhydrase 12)
- TSC22D1 (TSC22 domain family member 1)
- GRN (granulin precursor)
- CTDSP2 (CTD small phosphatase 2)
- WDTC1 (WD and tetratricopeptide repeats 1)
- BAMBI (BMP and activin membrane bound inhibitor)
- ASNS (asparagine synthetase (glutamine-hydrolyzing))
- VAT1 (vesicle amine transport 1)
- H2BC5 (H2B clustered histone 5)
- HSD17B11 (hydroxysteroid 17-beta dehydrogenase 11)
- P4HTM (prolyl 4-hydroxylase, transmembrane)
- HLA-DMA (major histocompatibility complex, class II, DM alpha)
- NEAT1 (nuclear paraspeckle assembly transcript 1)
- LY96 (lymphocyte antigen 96)
- DPP4 (dipeptidyl peptidase 4)
- MAPT (microtubule associated protein tau)
- KDELR1 (KDEL endoplasmic reticulum protein retention receptor 1)
- TPP1 (tripeptidyl peptidase 1)
- PDZK1IP1 (PDZK1 interacting protein 1)
- TTC39A (tetratricopeptide repeat domain 39A)
- KRT7 (keratin 7)
- GAB2 (GRB2 associated binding protein 2)
- CREBL2 (cAMP responsive element binding protein like 2)
- CCDC92 (coiled-coil domain containing 92)
- GPATCH8 (G-patch domain containing 8)
- PCBP2 (poly(rC) binding protein 2)
- CTSD (cathepsin D)
- TRIM8 (tripartite motif containing 8)
- ABHD4 (abhydrolase domain containing 4, N-acyl phospholipase B)
- CLEC11A (C-type lectin domain containing 11A)
- KRT23 (keratin 23)
- PGGHG (protein-glucosylgalactosylhydroxylysine glucosidase)
- PLAAT3 (phospholipase A and acyltransferase 3)
- TMT1A (thiol methyltransferase 1A)
- RTN3 (reticulon 3)
- GABARAP (GABA type A receptor-associated protein)
- F13A1 (coagulation factor XIII A chain)
- TXNIP (thioredoxin interacting protein)
- PHGDH (phosphoglycerate dehydrogenase)
- TSKU (tsukushi, small leucine rich proteoglycan)
- CAMLG (calcium modulating ligand)
- MUC1 (mucin 1, cell surface associated)
- TNFAIP2 (TNF alpha induced protein 2)
- SCD (stearoyl-CoA desaturase)
- CPD (carboxypeptidase D)
- FBLN1 (fibulin 1)
- PNMA2 (PNMA family member 2)
- ADIRF (adipogenesis regulatory factor)
- GPX4 (glutathione peroxidase 4)
- TCTA (T cell leukemia translocation altered)
- ASS1 (argininosuccinate synthase 1)
- PAIP1 (poly(A) binding protein interacting protein 1)
- CPT1A (carnitine palmitoyltransferase 1A)
- EIF2AK1 (eukaryotic translation initiation factor 2 alpha kinase 1)
- AARS1 (alanyl-tRNA synthetase 1)
- LEPROT (leptin receptor overlapping transcript)
- SCNN1A (sodium channel epithelial 1 subunit alpha)
- SLC7A11 (solute carrier family 7 member 11)
- SLPI (secretory leukocyte peptidase inhibitor)
- TSC22D3 (TSC22 domain family member 3)
- ALCAM (activated leukocyte cell adhesion molecule)
- CFB (complement factor B)
- ERP29 (endoplasmic reticulum protein 29)
- SYT1 (synaptotagmin 1)
- CIRBP (cold inducible RNA binding protein)
- IFITM2 (interferon induced transmembrane protein 2)
- TUSC3 (tumor suppressor candidate 3)
- IFITM1 (interferon induced transmembrane protein 1)
- WFDC2 (WAP four-disulfide core domain 2)
- LZTFL1 (leucine zipper transcription factor like 1)
- FNBP1L (formin binding protein 1 like)
- LCN2 (lipocalin 2)
- H2AC6 (H2A clustered histone 6)
- NUPR1 (nuclear protein 1, transcriptional regulator)
- CDKN1B (cyclin dependent kinase inhibitor 1B)
- H1-0 (H1.0 linker histone)
- AAMDC (adipogenesis associated Mth938 domain containing)
- THAP11 (THAP domain containing 11)
- PROS1 (protein S)
- ATP10A (ATPase phospholipid transporting 10A (putative))
- CTSA (cathepsin A)
- UBE3B (ubiquitin protein ligase E3B)
- SNHG32 (small nucleolar RNA host gene 32)
- DHCR24 (24-dehydrocholesterol reductase)
- ITGBL1 (integrin subunit beta like 1)
- TKT (transketolase)
- CRIP1 (cysteine rich protein 1)
- CCPG1 (cell cycle progression 1)
- AKR1C3 (aldo-keto reductase family 1 member C3)
- AKR1C2 (aldo-keto reductase family 1 member C2)
- MAGED2 (MAGE family member D2)
- BCL2L1 (BCL2 like 1)
- CAPN1 (calpain 1)
- SPINT2 (serine peptidase inhibitor, Kunitz type 2)
- ISCU (iron-sulfur cluster assembly enzyme)
- EPHX1 (epoxide hydrolase 1)
- ALDH3B1 (aldehyde dehydrogenase 3 family member B1)

Down-regulated or lower (108):
- AGPAT5 (1-acylglycerol-3-phosphate O-acyltransferase 5)
- ALDH1A2 (aldehyde dehydrogenase 1 family member A2)
- ALDH1A3 (aldehyde dehydrogenase 1 family member A3)
- AP1S2 (adaptor related protein complex 1 subunit sigma 2)
- ARL4C (ARF like GTPase 4C)
- ATAD2 (ATPase family AAA domain containing 2)
- BCHE (butyrylcholinesterase)
- BMP2 (bone morphogenetic protein 2)
- BTG3 (BTG anti-proliferation factor 3)
- CADM1 (cell adhesion molecule 1)
- CCL2 (C-C motif chemokine ligand 2)
- CCNA2 (cyclin A2)
- CD83 (CD83 molecule)
- CDC42 (cell division cycle 42)
- CDC45 (cell division cycle 45)
- CDC6 (cell division cycle 6)
- CDK1 (cyclin dependent kinase 1)
- CHIC2 (cysteine rich hydrophobic domain 2)
- CREM (cAMP responsive element modulator)
- CXCL1 (C-X-C motif chemokine ligand 1)
- CXCL8 (C-X-C motif chemokine ligand 8)
- DMD (dystrophin)
- DNAJA1 (DnaJ heat shock protein family (Hsp40) member A1)
- DTL (denticleless E3 ubiquitin protein ligase adapter)
- DUSP4 (dual specificity phosphatase 4)
- EDNRB (endothelin receptor type B)
- EGR2 (early growth response 2)
- EIF4A1 (eukaryotic translation initiation factor 4A1)
- ELOVL2 (ELOVL fatty acid elongase 2)
- EZH2 (enhancer of zeste 2 polycomb repressive complex 2 subunit)
- F3 (coagulation factor III, tissue factor)
- FABP1 (fatty acid binding protein 1)
- FABP5 (fatty acid binding protein 5)
- FABP7 (fatty acid binding protein 7)
- FANCI (FA complementation group I)
- FEN1 (flap structure-specific endonuclease 1)
- FGFBP1 (fibroblast growth factor binding protein 1)
- FOSL1 (FOS like 1, AP-1 transcription factor subunit)
- GCH1 (GTP cyclohydrolase 1)
- GEM (GTP binding protein overexpressed in skeletal muscle)
- GINS1 (GINS complex subunit 1)
- GINS2 (GINS complex subunit 2)
- GPM6B (glycoprotein M6B)
- GPRC5A (G protein-coupled receptor class C group 5 member A)
- H2AX (H2A.X variant histone)
- HBEGF (heparin binding EGF like growth factor)
- HEPH (hephaestin)
- HOPX (HOP homeobox)
- HSPA4L (heat shock protein family A (Hsp70) member 4 like)
- IER3 (immediate early response 3)
- IER5 (immediate early response 5)
- IGF1 (insulin like growth factor 1)
- IGFBP3 (insulin like growth factor binding protein 3)
- ITGA6 (integrin subunit alpha 6)
- ITM2A (integral membrane protein 2A)
- JMJD6 (jumonji domain containing 6, arginine demethylase and lysine hydroxylase)
- KLF4 (KLF transcription factor 4)
- MCM10 (minichromosome maintenance 10 replication initiation factor)
- ME2 (malic enzyme 2)
- MRPL19 (mitochondrial ribosomal protein L19)
- MRTO4 (MRT4 homolog, ribosome maturation factor)
- MYBL1 (MYB proto-oncogene like 1)
- NES (nestin)
- NETO2 (neuropilin and tolloid like 2)
- NT5E (5'-nucleotidase ecto)
- PBK (PDZ binding kinase)
- PCNA (proliferating cell nuclear antigen)
- PCSK1 (proprotein convertase subtilisin/kexin type 1)
- PDGFRA (platelet derived growth factor receptor alpha)
- PDSS1 (decaprenyl diphosphate synthase subunit 1)
- PHLDA1 (pleckstrin homology like domain family A member 1)
- PHLDA2 (pleckstrin homology like domain family A member 2)
- PLOD2 (procollagen-lysine,2-oxoglutarate 5-dioxygenase 2)
- PNP (purine nucleoside phosphorylase)
- POLE2 (DNA polymerase epsilon 2, accessory subunit)
- PPIC (peptidylprolyl isomerase C)
- PTGER4 (prostaglandin E receptor 4)
- PTPRZ1 (protein tyrosine phosphatase receptor type Z1)
- RAD51C (RAD51 paralog C)
- RAMP1 (receptor activity modifying protein 1)
- RBP1 (retinol binding protein 1)
- RFC2 (replication factor C subunit 2)
- RFC3 (replication factor C subunit 3)
- RGS2 (regulator of G protein signaling 2)
- RNF138 (ring finger protein 138)
- RRM2 (ribonucleotide reductase regulatory subunit M2)
- SAMD4A (sterile alpha motif domain containing 4A)
- SERPINA3 (serpin family A member 3)
- SERPINB2 (serpin family B member 2)
- SFRP1 (secreted frizzled related protein 1)
- SHCBP1 (SHC binding and spindle associated 1)
- SLC16A1 (solute carrier family 16 member 1)
- SLC43A3 (solute carrier family 43 member 3)
- SLCO4A1 (solute carrier organic anion transporter family member 4A1)
- SMC2 (structural maintenance of chromosomes 2)
- SMC4 (structural maintenance of chromosomes 4)
- SPON1 (spondin 1)
- SPRR1A (small proline rich protein 1A)
- SPRY2 (sprouty RTK signaling antagonist 2)
- SYNM (synemin)
- TCP1 (t-complex 1)
- TFAP2A (transcription factor AP-2 alpha)
- TFRC (transferrin receptor)
- TMEM158 (transmembrane protein 158)
- TNC (tenascin C)
- TUBB2A (tubulin beta 2A class IIa)
- WWTR1 (WW domain containing transcription regulator 1)
- ZWINT (ZW10 interacting kinetochore protein)
